CBS
Homo sapiens, Harmonizome dataset LINCS L1000 CMAP CRISPR Knockout Consensus Signatures

cystathionine-beta-synthase. The protein encoded by this gene acts as a homotetramer to catalyze the conversion of homocysteine to cystathionine, the first step in the transsulfuration pathway. The encoded protein is allosterically activated by adenosyl-methionine and uses pyridoxal phosphate as a cofactor. Defects in this gene can cause cystathionine beta-synthase deficiency (CBSD), which can lead to homocystinuria. Multiple alternatively spliced transcript variants have been found for this gene. [provided by RefSeq, May 2010] (NCBI Entrez Gene Database, 875)

Link: https://ncbi.nlm.nih.gov/gene/875
Set type: gene perturbation
Association: gene-gene associations by differential expression of gene A following perturbation of gene B
Measurement: gene expression by L1000 assay

Increased expression (249):
ZNF589, S100A8, CA2, ABHD4, IKZF1, MMP12, S100A9, RAB25, BLNK, HSD11B1, SERPINA1, NPIPB3, MME, MNDA, SERPINB9, SPON2, CLEC11A, CHI3L1, MYRF, GLUL, PHLDA2, TPD52L1, C1R, EIF2S3, CDO1,
CEMIP, PRDX2, AQP9, CASP2, S100A12, ESR1, HOXC6, CARHSP1, DACT1, TFF3, IGFBP2, TMEM63A, MMP9, SH3GL3, AIF1, BTF3P11, GUSBP3, UGT2B15, CKS2, CYP2C9, HNRNPL, ESRP1, CD81, CYBB, PAK1,
RARRES2, SOD2, CEACAM5, CSRP3, C1QTNF3, HEPH, HP, SLC16A1, DNAJC15, SLC5A6, SIAH2, LYN, NUSAP1, LYZ, PXMP2, NANOG, IRF8, PXDN, CYP2E1, PALLD, MYB, CAMP, IL1RN, CD53, MINDY1,
PRKCB, IL17RB, MPC2, PLEK, TMEM176B, HAUS2, KLK12, SPINK1, ERAP2, CXCL12, SPON1, RESF1, RXYLT1, BST2, SERPINB1, ASRGL1, EHHADH, ATG3, FCGR3B, ATP8B1, POU5F1B, UBXN7, RBBP7, NRCAM, THY1,
DSE, RAB32, F13A1, MCUB, PSMB9, SDC2, AK4, SLC4A1, GBP2, FBP1, DIP2A, CDC42, CLDND1, ITGB4, RAB40B, MAP3K5, GATM, ALDOB, CEP57, DIXDC1, LSM3, LY86, ID2, TOX3, ZNF611,
MPHOSPH8, ARMC1, SLC12A2, POU5F1P3, SH3YL1, MOXD1, THOC7, PSMC3, SERINC5, DEPTOR, GOLT1B, F12, MPO, TRIM22, KLK10, PSME2, NCK1, ALOX5AP, PCLAF, CD52, NEAT1, TFF1, MTERF3, FILIP1L, EIF5A,
GPR37, PUF60, SELENOT, AMFR, ZNF721, IGSF6, PI3, CD200, GZMB, RASSF1, SFRP4, HPX, HBD, COL10A1, CD3E, FIS1, ADI1, KLK13, RAMP1, APOC1, DNAJA3, INSR, SLC1A1, RAB4A, C7,
KLK6, NCF2, LSM7, CEPT1, CHN2, NUTF2, CD99, ZNF665, SNRPD1, PSMB10, LCK, CALB1, GUCY2C, C4BPA, ZNF160, ATP6V1D, GBA1LP, APCS, TNFSF13, TRMT2B, PDZK1IP1, UGT2B28, SULF1, DLST, PNN,
MARCO, ADAP1, ACTB, FEZ1, NUDT11, LGALS4, HPGD, ZNF430, ACTN1, KCNMB4, HSD17B6, CARMIL1, CALD1, FPR1, LSM2, CUX1, RASA4, ST14, RNASE2, CTSS, CDK14, ABHD18, DSP, INSIG1, IFI30,
KNG1, BCL6, CFHR2, MS4A1, CD2, ME3, POLE2, EPHA1, RHCG, RBBP4, CYP4F2, PRR11, PARP2, GLYAT, INHBA, F5, HTR2B, PSME1, VSNL1, MAGT1, HEBP2, DDR2, MAP7, TMPRSS4

Decreased expression (248):
TM4SF1 GNAS LIMCH1 TFPI2 POSTN KCNJ16 A2M AQP3 PEG10 MEF2C KRT14 FABP4 ID1 MAGEA3 VWF PIP APOBEC3B SYNM IL13RA2 APOD CXCL14 IGFBP4 RGS5 HSPA1A SCGB2A2
SVIL CHP1 CSGALNACT1 CASP10 ADGRF5 ANGPT2 DLK1 KRT5 LAMC1 LAPTM4B GIMAP6 NTRK2 KRT17 STK10 AQP1 PFN2 JCHAIN TPPP3 FCGBP CTAG2 PDE4D MLF1 HEY1 GPRC5A SRPX
LAMP3 MMRN1 SIK1 KYNU RUNX3 GNG11 TGFB1 ACTA1 PGF TACC2 TNNC1 NIBAN1 JAG1 PCOLCE2 LRRC17 MAGEA12 STC1 KLHL41 AKR1B1 SH2B3 GPX3 PTP4A3 AKAP12 TFPI ASXL2
IGSF3 MYOT COL9A2 TTN TNNT3 PLAAT1 L1CAM MAGEA4 RRAD CYP4B1 OLFML2A GGT1 APOLD1 KRT81 PMP22 GALC FRZB MXI1 CKM MB COL3A1 ABCC4 ZSCAN18 FNDC3B ATP2A2
MALL INAVA CYP24A1 HMGCS1 PDGFD RYR1 TENT5A NR4A2 ROBO1 KRT15 BCHE LGALS3BP MYH2 CD40 PRR4 AHR TMED3 UCHL1 G6PD GAPDH LEPROTL1 IGF1R TNNC2 SERPINI1 EMP1
MET SELE PTN TMEM255A ZNF395 MGP USP13 RPN2 SPARCL1 CLDN5 EGFL6 NR4A1 SIX1 IGF2BP3 ZEB1 GIMAP4 LRP2 EFNB2 SFRP1 VIM MYBPC1 MAGED1 HMGN3 TNNI2 KLHDC10
KLF2 MBNL2 COL9A3 LIFR EDNRA AMDHD2 DCBLD2 SOX11 ELK3 DGKD TSPAN7 WFDC2 TNNI1 DYNLL1 ADARB1 NETO2 STATH S100A2 TKTL1 MID1 CCN2 FOXC1 TGFA ANOS1 MYH10
KCNS3 CREM DUSP3 FBLN2 SNAP25 SPRY1 MYBPC2 SLC38A1 PRAME NFE2L2 IGFBP1 GCG ALDH3B1 INHBB MAP1B CLEC2B BAZ2A CD93 PKIA ASB9 SMARCA1 GOLGA8H CALML5 BTBD3 DNMBP
ITIH5 OLFM1 CX3CL1 MSMB TSPAN4 TCTA FN1 HHLA2 TNFSF10 DHDDS QSOX1 NRIP1 NR0B1 MARCKSL1 PPP3CA CDH5 WWC1 RAP2A PCGF2 DCX GOLM1 AKR1C3 NBEA SPARC IGLL1
SRI IFIT1 MYL1 WWTR1 RRBP1 KIF5C SCGB1A1 TIMP3 OAT LDOC1 ACTA2 MYL2 PCLO MS4A12 CLCN4 CALCRL SUSD5 ESM1 PLXNA1 RABGAP1L FLI1 CKAP4 WASL
